Organism: Homo sapiens
Source: Enrichr library LINCS L1000 Chem Pert
Set type: genes differentially expressed after treatment with a drug or compound
Resource: https://clue.io/

Up-regulated or higher (71):
ABCD2 ACO2 ADCY9 ADK ARID3B ATF4 ATF5 ATP2A3 BCL2A1 BFSP2 BRD3OS C3orf18 CA6 CADM4 CALCOCO1 CCNH CCR1 CD163 CD4 CDC14A CDC42BPA CDK16 CNTFR CRK CTAGE11P
CTTN DAP DNAH3 DNAJC24 ELOC ENTREP3 EYA2 FOSL2 FPGS FTSJ1 FZR1 GRIK1 HTRA1 ITGB8 KAT6A KCND2 KCND3 KRT84 LSM14A MARS1 NCAPD2 NEU2 NOS2 NR2E3 NR4A3
NRP1 OGDH OGT PIGF PRDM16 PSMB10 PTPN21 PVR PYY RAD51C RETREG2 RPAP1 SNRPD1 TALDO1 TANC2 TBP TFPI TMEM177 TP53BP2 WIPI1 XPO7

Down-regulated or lower (65):
INO80B SPPL2B ULK2 IQCH PTPN13 HUS1 ACSBG1 TIAM1 PPID LYRM1 SMYD3 PPP1R14B RERE SOD2 CRISP3 CYB561 PPIB PLXNA1 CARMIL1 NFIB CUL9 PSMC6 DHX38 CMPK1 GYPA
EPB41L2 PODXL CYP2E1 POLR3F PHKG2 CELF2 DGCR11 HHEX ZNF148 ATP6V1D CPNE3 BCAR3 PLS3 AQP1 CD86 MTCL1 GOSR2 CD27 ZFAND5 BECN1 MPP3 KAZN CLDN7 FPR3 KAT8
SPINK2 OSBPL7 SRGN TEDAR PPIC ZNF862 ZNF232 SSTR3 PLXDC1 PLP1 ADRA1A B9D1 CFLAR ARRB2 SRC

Gene set: CPC019 HA1E 6H-BRD-K22832646-10.0
